Organism: Homo sapiens
Source: Harmonizome dataset LINCS L1000 CMAP Signatures of Differentially Expressed Genes for Small Molecules
Set type: small molecule perturbation
Association: gene-small molecule associations by differential expression of gene following small molecule perturbation
Measurement: gene expression by L1000 assay

Increased expression (41):
TCF4, SOD2, SLC2A3, CDH1, SRGN, APOE, SLC38A2, CRABP1, 1060P11.3, PAPSS2, IGFBP2, DPYSL3, PIEZO2, TFPI, ETV1, FOLR1, MMP2, VCAN, PKIG, ANOS1, SLC14A1, GJA1, BCL6, DOCK4, NUPR1,
AZGP1, LIMCH1, WFS1, PLSCR4, COL4A1, TFF3, SESN1, NTS, TACSTD2, MNDA, MAP3K5, LEPR, TCFL5, CLDN3, VNN1, CPS1

Decreased expression (12):
- BMI1 (BMI1 proto-oncogene, polycomb ring finger)
- CAV1 (caveolin 1)
- CD320 (CD320 molecule)
- FGFBP1 (fibroblast growth factor binding protein 1)
- HMGN3 (high mobility group nucleosomal binding domain 3)
- HOXA10 (homeobox A10)
- IFI44L (interferon induced protein 44 like)
- MAL (mal, T cell differentiation protein (MAL blood group))
- NRIP1 (nuclear receptor interacting protein 1)
- SERPINB2 (serpin family B member 2)
- SPRR1A (small proline rich protein 1A)
- TKTL1 (transketolase like 1)

Gene list: BRD-A18328003_GDC-0980_MDAMB231_24_h_0.04_um
